PECAM1
Homo sapiens, Enrichr library LINCS L1000 CRISPR KO Consensus Sigs

Set type: genes differentially expressed after knockdown, knockout, mutation or overexpression of the named gene
Resource: https://maayanlab.cloud/sigcom-lincs/#/Download

Up-regulated or higher (244):
ACAT1, ACTL6A, ACTR6, ADI1, ADK, AIMP1, AKR1B1, AKR7A2, AKR7A3, APOBEC3B, APOC2, AURKA, BCL11A, BEX1, BHMT, BIRC5, BPHL, CA2, CALML5, CAND1, CASP1, CCL19, CCL5, CCNA2, CCNB1IP1,
CCNE2, CCP110, CCR2, CD177, CD1C, CD1E, CD2, CD48, CD8A, CD9, CDC42EP4, CDCA4, CDH3, CDHR1, CDKN1B, CGRRF1, CHEK2, CHMP4A, CLCA1, CLDN8, CLEC10A, CMPK1, CNTNAP2, COL4A5, COMMD8,
COPS4, COQ3, CPVL, CREBL2, CRYM, CSTA, CTNNAL1, CXCL12, CXCL14, CYCS, DACH1, DBF4, DCK, DCXR, DEGS1, DIPK1A, DIXDC1, DLGAP5, DMAC2L, DNASE1L3, DSCC1, EEF1E1, EIF1AY, ELOVL6, EMP3,
EPHB2, EPHX2, FAM162A, FERMT1, FGL2, FHOD3, FMO5, FOXC1, FRZB, GATA6, GATM, GGH, GRB7, GTPBP8, GZMK, HLA-DQA1, HLA-DQB2, HMGB2, HMGB3, HMMR, ID4, IGSF6, IKBKE, IKZF1, IL2RG,
IL7, IL7R, ITGA8, ITGAE, ITGB3BP, JAG1, JCHAIN, KDM5D, KIF20B, KRT2, KRT5, LEFTY1, LGALS1, LGALS2, LGALS3, LGR4, LGR5, LMOD1, LST1, LTB, LTBP1, LTF, LXN, LY86, LYN,
LYZ, MAD2L1, MAP2K6, MAP3K5, MARCKS, MAT2B, MELK, MMP12, MRPL33, MS4A12, MYCL, NAE1, NANS, NCAPH, NDRG2, NEFH, NEK2, NETO2, NIPSNAP2, NOX1, NQO1, NR1D2, NSL1, NT5DC2, NUP107,
NUSAP1, NVL, NXPE4, OIP5, OLFM4, PADI2, PAK1IP1, PARM1, PARPBP, PBK, PCP4, PDK1, PDSS1, PER3, PID1, PIGB, PIR, PLAC8, PLEKHF2, PLGRKT, POLB, POLE2, POLE3, PPP1CB, PRC1,
PRIM1, PRR7, PSMD10, PSRC1, PTGES, PTPRN2, PTTG1, PWP1, RAB32, RBM3, RFC3, RMI1, RNASE2, RNASE3, RNH1, RPA3, RPP40, RPS4Y1, RTN1, RXYLT1, S100A7, SATB2, SDC1, SDHAF3, SEPHS1,
SINHCAF, SIVA1, SLC25A13, SLC47A1, SLC4A4, SLC5A6, SLCO2A1, SNAP25, SNX4, SOAT1, SORBS3, SOSTDC1, SPA17, SPAG1, SPTSSA, SRC, SRGN, SSX2IP, ST6GALNAC2, STAR, STMN2, SUB1, SULT1B1, TDP1, TGFBR3,
THBS1, TLK2, TMBIM4, TMEM14B, TMEM168, TMEM38B, TMEM45A, TMPO, TMX1, TTK, TXNDC9, UBE2C, UBE2N, UBR7, VRK1, WFDC1, XPO7, YEATS4, ZG16

Down-regulated or lower (243):
ARG2, EFNA1, AICDA, KLK10, SST, IGF2R, BEX3, TIPARP, IGLL1, TAX1BP3, PCOLCE, POU2AF1, IFITM1, GBP2, HOXA1, TPP1, CLDN7, DCHS1, HSPA1A, MX1, ITM2A, ZFP36, WWC3, SLCO4A1, PAM,
NUPR1, EGR1, TESC, ZNF83, BRD2, TNFRSF1A, AKAP12, NPC1, TDO2, ARHGEF3, NFKBIE, UBE2L6, GPR137B, VWF, PMAIP1, GULP1, OAS3, CDKN1A, EGR2, EIF5A, ZBED2, INHBE, THBS4, PODXL, CD55,
COL11A1, LMO2, CDA, MXRA5, GADD45A, TIE1, MCL1, SERPING1, ANGPT2, ZMAT3, GPNMB, TCIM, ANO1, ZFP36L1, PPP1R15A, GABARAPL1, SLC2A5, IL32, C5AR1, ZNF91, CRCT1, OAS2, CHAC1, AKAP8L, CTSL,
CXCL10, SIRT3, LTBP3, ASPN, ISG15, ARID4B, SYT17, MSX1, SCG5, STC2, IRS2, KRT18, WIPI1, CDK5R1, RGCC, AREG, ADAR, PLXND1, ECM1, TSPAN5, SMAD1, RAB13, G0S2, RNASE1, CDH5,
CXCL8, NRN1, THBS2, HERC6, PLAAT3, MFAP5, MAGEA6, INHBA, TBC1D16, ADGRF5, DLC1, ATP9A, ZMYM2, IRF7, CLDN10, RGS16, IFITM2, SLC7A7, IL1RN, DROSHA, PFN2, GLUL, GCNT3, MAF, CD14,
VSIG4, ABAT, SULF1, ABLIM1, TNNC1, HMGCS1, POLD4, MAP4K4, HMOX1, CBS, VPS37B, ELF1, GIMAP6, SMAD3, HOPX, RASGRP3, ZSWIM8, CLEC2B, FLT1, MSL1, GPRC5B, UBR4, RAB11FIP1, PFKFB3, SERPINE1,
MAGEA12, KLK11, TFF3, PLK2, SUSD6, LY96, SLC12A7, FAM117A, SERPINB2, IFI44L, LAMA2, GIMAP4, CTSA, DOCK9, ORAI3, ZBTB16, ACSL1, SMARCA1, FABP4, ASNS, CPD, ABHD4, LRRC17, IER5, RSAD2,
IFI44, ATF4, MYH10, CD163, OSBPL10, RNF6, CLCN4, SCNN1A, ALDH1A1, KDR, ATF3, KLHL24, RFTN1, FGG, RRAGD, TNFRSF10B, ANKRD11, PDZD2, P4HA2, JUP, MGLL, ADGRG2, MMP10, ALOX5, MMP2,
IFI27, TSC22D2, MAFB, GTPBP2, LRIG1, SLC2A10, FADS3, DHRS2, OXA1L, FOXO1, CHST11, CHP1, TRIB3, FAP, ITPKB, GASK1B, NEU1, NOX4, PRAME, ITSN2, PXDN, CP, IDS, TNFSF4, MEOX2,
PLEKHM1, SLC2A6, TAP1, PLK3, IGFBP2, COL5A2, MAGEA3, GNAS, JMJD1C, IL1B, IFI6, OLFML2B, KLHL41, MYC, LAMB1, MTUS1, ARHGEF2, FN1
